Organism: Homo sapiens
Source: Harmonizome dataset Tahoe Therapeutics Tahoe 100M Perturbation Atlas
Set type: drug perturbation
Association: gene-drug perturbation associations by differential expression of gene following drug perturbation
Measurement: gene expression by RNA-seq

Increased expression (100):
- PODXL (podocalyxin like)
- FLNB (filamin B)
- KRT6A (keratin 6A)
- IGF2 (insulin like growth factor 2)
- LDHA (lactate dehydrogenase A)
- ANXA1 (annexin A1)
- TRIO (trio Rho guanine nucleotide exchange factor)
- MYH9 (myosin heavy chain 9)
- MSN (moesin)
- VEGFA (vascular endothelial growth factor A)
- BHLHE40 (basic helix-loop-helix family member e40)
- CD44 (CD44 molecule (IN blood group))
- NDRG1 (N-myc downstream regulated 1)
- PPDPF (pancreatic progenitor cell differentiation and proliferation factor)
- LAMA5 (laminin subunit alpha 5)
- EZR (ezrin)
- PGK1 (phosphoglycerate kinase 1)
- PLEC (plectin)
- EEF2 (eukaryotic translation elongation factor 2)
- HSPG2 (heparan sulfate proteoglycan 2)
- EEF1A1 (eukaryotic translation elongation factor 1 alpha 1)
- ENO1 (enolase 1)
- FLNA (filamin A)
- RPS3 (ribosomal protein S3)
- KRT17 (keratin 17)
- PCDH1 (protocadherin 1)
- LMO7 (LIM domain 7)
- PPP1R15A (protein phosphatase 1 regulatory subunit 15A)
- SRRM2 (serine/arginine repetitive matrix 2)
- EFHD2 (EF-hand domain family member D2)
- APLP2 (amyloid beta precursor like protein 2)
- SLC2A1 (solute carrier family 2 member 1)
- SLCO4A1 (solute carrier organic anion transporter family member 4A1)
- SQLE (squalene epoxidase)
- SQSTM1 (sequestosome 1)
- NFATC2 (nuclear factor of activated T cells 2)
- MUC5AC (mucin 5AC, oligomeric mucus/gel-forming)
- PTMA (prothymosin alpha)
- CLU (clusterin)
- SLK (STE20 like kinase)
- FTH1 (ferritin heavy chain 1)
- BNIP3L (BCL2 interacting protein 3 like)
- CST3 (cystatin C)
- NCOR2 (nuclear receptor corepressor 2)
- TPM3 (tropomyosin 3)
- ITGB4 (integrin subunit beta 4)
- ZMIZ1 (zinc finger MIZ-type containing 1)
- PLS3 (plastin 3)
- ARRDC3 (arrestin domain containing 3)
- FOSB (FosB proto-oncogene, AP-1 transcription factor subunit)
- ACTN4 (actinin alpha 4)
- EGR1 (early growth response 1)
- CALB1 (calbindin 1)
- ETS2 (ETS proto-oncogene 2, transcription factor)
- AHDC1 (AT-hook DNA binding motif containing 1)
- CALR (calreticulin)
- MACF1 (microtubule actin crosslinking factor 1)
- RPL3 (ribosomal protein L3)
- SET (SET nuclear proto-oncogene)
- TGM2 (transglutaminase 2)
- MATR3 (matrin 3)
- UBAP2L (ubiquitin associated protein 2 like)
- HSPA8 (heat shock protein family A (Hsp70) member 8)
- FOS (Fos proto-oncogene, AP-1 transcription factor subunit)
- TINAGL1 (tubulointerstitial nephritis antigen like 1)
- LUC7L3 (LUC7 like 3 pre-mRNA splicing factor)
- SULF2 (sulfatase 2)
- FSCN1 (fascin actin-bundling protein 1)
- SF3B1 (splicing factor 3b subunit 1)
- LAMC1 (laminin subunit gamma 1)
- C1D (C1D nuclear receptor corepressor)
- TSC22D1 (TSC22 domain family member 1)
- HLA-B (major histocompatibility complex, class I, B)
- OPTN (optineurin)
- EPHA2 (EPH receptor A2)
- TPR (translocated promoter region, nuclear basket protein)
- PRRC2C (proline rich coiled-coil 2C)
- ADRB2 (adrenoceptor beta 2)
- GRB10 (growth factor receptor bound protein 10)
- MKI67 (marker of proliferation Ki-67)
- CYB5R3 (cytochrome b5 reductase 3)
- ATP1A4 (ATPase Na+/K+ transporting subunit alpha 4)
- RBFOX2 (RNA binding fox-1 homolog 2)
- ITGA5 (integrin subunit alpha 5)
- GPRC5B (G protein-coupled receptor class C group 5 member B)
- NAMPT (nicotinamide phosphoribosyltransferase)
- RPS2 (ribosomal protein S2)
- FXYD5 (FXYD domain containing ion transport regulator 5)
- COL17A1 (collagen type XVII alpha 1 chain)
- LRRFIP1 (LRR binding FLII interacting protein 1)
- SUN1 (Sad1 and UNC84 domain containing 1)
- NAB1 (NGFI-A binding protein 1)
- SRRM1 (serine and arginine repetitive matrix 1)
- HDGF (heparin binding growth factor)
- PGM3 (phosphoglucomutase 3)
- RACK1 (receptor for activated C kinase 1)
- PFN1 (profilin 1)
- ITGA3 (integrin subunit alpha 3)
- LMNA (lamin A/C)
- ECE1 (endothelin converting enzyme 1)

Decreased expression (100):
AHNAK, TPT1, HSPA5, CD55, DPYD, RPS24, IL1RAPL1, GAPDH, CEMIP, OSMR, FNIP1, ITGA2, FOXP1, ASPH, UBE2V1, MTSS1, RPS25, ARFGEF2, PRELID2, IRF2BP2, VDAC1, METTL15, SLC5A3, SMYD3, RPLP0,
ANKRD10, CANX, IFI16, DLG1, S100A6, NF1, PTK2, RPL35A, PDE4D, RPLP1, RPS6KA3, TXNRD1, PARP14, NT5C2, TAS2R14, SOD2, NSMCE2, IMMP2L, ARHGAP5, CTNNA1, OSBPL3, RPL27A, YWHAZ, BMAL2, YWHAB,
MKLN1, AVL9, DENND4C, SLC25A37, TKT, PHF20, PHLDB2, ARID4B, AP3B1, MYO9A, RPLP2, CASK, ASH1L, MRPS6, HDAC8, PAN3, ANKRD12, NPEPPS, NFIA, EIF4G3, EFNA5, RICTOR, FNDC3B, EXOC6B, MBD5,
S100A10, NRCAM, VPS13B, PTPN13, RAB1A, NRIP1, RABGAP1L, RPL36A, MON2, CSE1L, ATXN1, XRN1, MAML2, ELF2, BRAF, COG5, JMJD1C, RIN2, DDX17, LIFR, ZCCHC7, HSD17B2, GPRC5A, SLC38A2, ADAM10

Set: Piroxicam_Hs 766T
Piroxicam perturbation in Hs 766T cell line (Tahoe Therapeutics)
